CPC001 VCAP 6H-z-leu3-vs-10.0
Homo sapiens, Enrichr library LINCS L1000 Chem Pert

Set type: genes differentially expressed after treatment with a drug or compound
Resource: https://clue.io/

Up-regulated or higher (98):
INSL4, CENPC, NFIB, H2AC11, HSPH1, EPOR, MNAT1, UBE3B, CRISP1, HCG4B, HOMER2, NFX1, DPT, TRPM3, DVL1, C6orf62, REG1CP, BAP1, CRAT, CD81, STX1A, ADH5, KIF5C, AMZ2, STK25,
ALDH3A2, TMEM184B, PKP3, PAX4, CCNF, MVB12B, IMPG1, FOXC2, CYP46A1, APLNR, CACNA1I, TMEM258, SLC27A3, MELK, NREP, FNBP1, DTNB, PHGDH, PTK2B, DCAF10, CYP2W1, RRP8, CAPRIN1, CALM3, EML3,
BSPRY, HEY1, ERLIN1, KLHL21, CYLD, LOXL1, HNF4G, CHRNA9, APOE, BRAP, HFE, ANKRD12, RNMT, SMC1A, STXBP2, CBLL1, EP300, RASA1, RBM15B, AASS, C11ORF48, CDHR1, SMYD3, ABCD3, SMNDC1,
HSP90B1, ADGRV1, TADA3, AMT, AKAP9, AURKA, CLN3, IL17RC, COL8A2, DYRK1B, COL11A2, ASRGL1, PPARG, ZNF586, GRID2, CRISP3, CCL25, EDNRB, DICER1, HADHA, ATP2B3, DMP1, DMD

Down-regulated or lower (74):
- ALDH6A1 (aldehyde dehydrogenase 6 family member A1)
- APAF1 (apoptotic peptidase activating factor 1)
- APOE (apolipoprotein E)
- ARL1 (ARF like GTPase 1)
- ARL4A (ARF like GTPase 4A)
- AURKA (aurora kinase A)
- BCAR3 (BCAR3 adaptor protein, NSP family member)
- BCL6 (BCL6 transcription repressor)
- BHMT2 (betaine--homocysteine S-methyltransferase 2)
- CACNA1I (calcium voltage-gated channel subunit alpha1 I)
- CAPN10 (calpain 10)
- CCDC33 (coiled-coil domain containing 33)
- CCDC40 (coiled-coil domain 40 molecular ruler complex subunit)
- CD163 (CD163 molecule)
- CFLAR (CASP8 and FADD like apoptosis regulator)
- CINP (cyclin dependent kinase 2 interacting protein)
- CMA1 (chymase 1)
- CNOT4 (CCR4-NOT transcription complex subunit 4)
- COPB2 (coat protein complex I subunit beta 2)
- CPEB1 (cytoplasmic polyadenylation element binding protein 1)
- CRK (CRK proto-oncogene, adaptor protein)
- CTSE (cathepsin E)
- CYFIP2 (cytoplasmic FMR1 interacting protein 2)
- CYP1A1 (cytochrome P450 family 1 subfamily A member 1)
- DDAH1 (dimethylarginine dimethylaminohydrolase 1)
- DENND3 (DENN domain containing 3)
- DGKE (diacylglycerol kinase epsilon)
- DNPEP (aspartyl aminopeptidase)
- DUSP7 (dual specificity phosphatase 7)
- EFNA4 (ephrin A4)
- ENC1 (ectodermal-neural cortex 1)
- ERBB2 (erb-b2 receptor tyrosine kinase 2)
- FAM184A (family with sequence similarity 184 member A)
- FEM1B (fem-1 homolog B)
- FN3K (fructosamine 3 kinase)
- FUBP1 (far upstream element binding protein 1)
- GABBR1 (gamma-aminobutyric acid type B receptor subunit 1)
- GATA1 (GATA binding protein 1)
- GBE1 (1,4-alpha-glucan branching enzyme 1)
- GGTLC1 (gamma-glutamyltransferase light chain 1)
- GJD2 (gap junction protein delta 2)
- GMDS (GDP-mannose 4,6-dehydratase)
- GPR161 (G protein-coupled receptor 161)
- GRIN1 (glutamate ionotropic receptor NMDA type subunit 1)
- HBB (hemoglobin subunit beta)
- HESX1 (HESX homeobox 1)
- HLA-DRA (major histocompatibility complex, class II, DR alpha)
- HMGN5 (high mobility group nucleosome binding domain 5)
- IFRD2 (interferon related developmental regulator 2)
- IKBKB (inhibitor of nuclear factor kappa B kinase subunit beta)
- KCNJ13 (potassium inwardly rectifying channel subfamily J member 13)
- KPNB1 (karyopherin subunit beta 1)
- KYAT3 (kynurenine aminotransferase 3)
- LINC01565 (long independently transcribed non-coding RNA 1565)
- MAP1LC3B (microtubule associated protein 1 light chain 3 beta)
- MTCL1 (microtubule crosslinking factor 1)
- NUP210 (nucleoporin 210)
- NUS1P3 (NUS1 pseudogene 3)
- PCM1 (pericentriolar material 1)
- PLS1 (plastin 1)
- PRAMEF11 (PRAME family member 11)
- PRAMEF12 (PRAME family member 12)
- PSMG1 (proteasome assembly chaperone 1)
- PTK2 (protein tyrosine kinase 2)
- RECK (reversion inducing cysteine rich protein with kazal motifs)
- RFX5 (regulatory factor X5)
- STX4 (syntaxin 4)
- TEAD3 (TEA domain transcription factor 3)
- TP53BP1 (tumor protein p53 binding protein 1)
- TRAPPC6A (trafficking protein particle complex subunit 6A)
- TUBB4B (tubulin beta 4B class IVb)
- ZSCAN12 (zinc finger and SCAN domain containing 12)
- ZSCAN16 (zinc finger and SCAN domain containing 16)
- ZYX (zyxin)
